# CPC014 ASC 24H-x0379-10.0

Organism: Homo sapiens
Source: Enrichr library LINCS L1000 Chem Pert
Set type: genes differentially expressed after treatment with a drug or compound
Resource: https://clue.io/

Up-regulated or higher (83):
- DPH2 (diphthamide biosynthesis 2)
- NQO2 (N-ribosyldihydronicotinamide:quinone dehydrogenase 2)
- CHMP6 (charged multivesicular body protein 6)
- ENDOU (endonuclease, poly(U) specific)
- CCND1 (cyclin D1)
- RAD50 (RAD50 double strand break repair protein)
- CDHR1 (cadherin related family member 1)
- FOXC2 (forkhead box C2)
- BICD2 (BICD cargo adaptor 2)
- KIF5C (kinesin family member 5C)
- KLHL21 (kelch like family member 21)
- MELK (maternal embryonic leucine zipper kinase)
- EPN2 (epsin 2)
- ASRGL1 (asparaginase and isoaspartyl peptidase 1)
- CTBP2 (C-terminal binding protein 2)
- CHD1L (chromodomain helicase DNA binding protein 1 like)
- AQP1 (aquaporin 1 (Colton blood group))
- JPT2 (Jupiter microtubule associated homolog 2)
- CCL25 (C-C motif chemokine ligand 25)
- ARHGAP35 (Rho GTPase activating protein 35)
- AGO2 (argonaute RISC catalytic component 2)
- IGHM (immunoglobulin heavy constant mu)
- CHEK1 (checkpoint kinase 1)
- HTR5A (5-hydroxytryptamine receptor 5A)
- DICER1 (dicer 1, ribonuclease III)
- GYS1 (glycogen synthase 1)
- EN1 (engrailed homeobox 1)
- ZNF586 (zinc finger protein 586)
- CARMIL1 (capping protein regulator and myosin 1 linker 1)
- HSP90B1 (heat shock protein 90 beta family member 1)
- DDX28 (DEAD-box helicase 28)
- HNF4G (hepatocyte nuclear factor 4 gamma)
- ARHGAP33 (Rho GTPase activating protein 33)
- LDB3 (LIM domain binding 3)
- HSD17B11 (hydroxysteroid 17-beta dehydrogenase 11)
- ABCA5 (ATP binding cassette subfamily A member 5)
- ATP2C1 (ATPase secretory pathway Ca2+ transporting 1)
- RFX1 (regulatory factor X1)
- CROCC (ciliary rootlet coiled-coil, rootletin)
- SMC1A (structural maintenance of chromosomes 1A)
- NOS3 (nitric oxide synthase 3)
- BBIP1 (BBSome interacting protein 1)
- PHGDH (phosphoglycerate dehydrogenase)
- NREP (neuronal regeneration related protein)
- CLDN7 (claudin 7)
- SMNDC1 (survival motor neuron domain containing 1)
- PHKB (phosphorylase kinase regulatory subunit beta)
- XBP1 (X-box binding protein 1)
- CYB5A (cytochrome b5 type A)
- ATF1 (activating transcription factor 1)
- DNAH9 (dynein axonemal heavy chain 9)
- CAPG (capping actin protein, gelsolin like)
- ATXN10 (ataxin 10)
- CYP3A43 (cytochrome P450 family 3 subfamily A member 43)
- FAM153A (family with sequence similarity 153 member A)
- ENTREP3 (endosomal transmembrane epsin interactor 3)
- EHD1 (EH domain containing 1)
- CA6 (carbonic anhydrase 6)
- BSPRY (B-box and SPRY domain containing)
- PTK2B (protein tyrosine kinase 2 beta)
- CEP83 (centrosomal protein 83)
- ALPK3 (alpha kinase 3)
- URI1 (URI1 prefoldin like chaperone)
- HNRNPH3 (heterogeneous nuclear ribonucleoprotein H3)
- PLSCR2 (phospholipid scramblase 2)
- APEH (acylaminoacyl-peptide hydrolase)
- ESR1 (estrogen receptor 1)
- PLXNA1 (plexin A1)
- EMC7 (ER membrane protein complex subunit 7)
- ARG2 (arginase 2)
- CNPY2 (canopy FGF signaling regulator 2)
- CHMP1B (charged multivesicular body protein 1B)
- DBH (dopamine beta-hydroxylase)
- SLC29A1 (solute carrier family 29 member 1 (Augustine blood group))
- CDH3 (cadherin 3)
- C5 (complement C5)
- DERA (deoxyribose-phosphate aldolase)
- ERLIN1 (ER lipid raft associated 1)
- CACNA1G (calcium voltage-gated channel subunit alpha1 G)
- SYNGR3 (synaptogyrin 3)
- FAM149B1 (family with sequence similarity 149 member B1)
- KIF18B (kinesin family member 18B)
- HSPH1 (heat shock protein family H (Hsp110) member 1)

Down-regulated or lower (94):
DYNC1LI2, CMAHP, L1CAM, ABCF3, EIF5B, CD27, ZMYM2, TENT4A, CD55, C14orf93, CLEC5A, PAK4, ATF4, RRS1, DCK, ATP6V0A2, DRD1, ATXN2, CR2, ELAVL4, NAV2, GFAP, PREPL, XIST, NR2F6,
SPP1, ATP6V0C, WSB1, GHR, PSTPIP1, NOTCH1, FAM90A1, MEP1A, IDH3A, GNAI3, CDK2AP1, PDZK1, FAM53B, APRT, NRTN, BBS10, FRK, ENOX2, DPYSL4, DNAJC9, ERG28, HBS1L, HOXA6, CIAPIN1, IGFBP1,
ICAM3, NEU2, DSG2, CCNC, ALOX5AP, GLRX5, MAPKBP1, DEK, VENTXP1, NTRK2, RETREG2, GJB5, GABPA, HLCS, CIZ1, ATP6V0E1, CCL18, MFSD1, CLCA2, SQSTM1, ADAMTS8, ALDH6A1, CD40, BMP3, ULBP1,
P2RY14, LRRC41, NRSN2, AHCYL2, CDK2, CCL8, CD7, GGCX, HGF, APOA1, CD1B, DNAH3, NRF1, HPCAL4, TBC1D16, CLTA, CDC14B, BRWD1, GNG5
